Dicer1 Deficiency - Null Deletion mouse GSE35844 sample 1226
Mus musculus, Enrichr library Gene Perturbations from GEO

Study: GSE35844
Set type: genes differentially expressed after knockdown, knockout, mutation or overexpression of the named gene
Resource: http://www.ncbi.nlm.nih.gov/geo/

Up-regulated or higher (361):
Acot9, Cnot6, Hba-a2, Tmem165, Bach1, Itgb2, Gpi1, Morf4l1, Rbbp7, Tmem123, Clec7a, Fth1, Ddx5, Vamp3, Hspa5, Vps4b, Ppib, Pdhb, Cggbp1, Metap2, Cpa3, Apex1, Carnmt1, Atp5pb, Fam120a,
Alox5ap, Ywhah, Pdcd10, Pgk1, Ptgr1, Suclg1, Gm3150, Tex2, Calm2, Ctsh, Vim, Pgam1, Cd69, Hspd1, Ldhb, Bcap29, Fam98b, Purb, Pde3b, Eif2s1, Ptges3, Cep15, Gdpd3, Osbpl8, Bcap31,
Eif3e, Smad4, Dhx15, Kdelr2, Hspa9, Ndufa13, Rad21, Rpn1, Rab11a, Casd1, Map3k5, Cnot7, Fcgr3, Xpc, Shisa5, H2-K1, Calm1, Cct2, Zbtb18, Ppp2ca, Ppp1cc, Myl12a, Klhl9, Rnaset2b, Ddx39a,
Cct7, Cat, Ywhaq, Hmgcs1, Cd164, Tent5a, Pxylp1, Lbr, Gm8203, Dek, Smpdl3a, B2m, Lamp2, Elovl5, Gdi2, Hp1bp3, Wtap, Eef1g, Man2a1, Kpna2, Prdx1, Luc7l3, Psmc6, Mrps22, Ifi30,
Rab2a, Hnrnph2, Pla2g4a, Prg2, Calr, Lyz1, Mdh2, Cct6a, Hmox2, Cyc1, Uxs1, Hmgb1, Olr1, Tm9sf2, Gpx1, Hhex, Spcs2, Dnajb9, Fam3c, Ubc, Lrrfip1, Cstf2t, Sypl1, Vdac2, Rps6,
Gatm, Emb, Ly6c1, Fnip1, Mndal, Skp1, Ttc13, Bpnt2, LOC100503721, Manf, Mknk2, Ifitm3, Degs1, Morf4l1-ps1, Oas1a, Tcp1, Ccni, Rgcc, Itpripl2, Rrm2, Csf1r, Clta, Ect2, Mgat2, 1110059G10Rik,
Pgd, Pdcd4, Acat1, Stap1, Tmem170b, C78339, Lcor, Rab8b, Hmgn2-ps1, Vdac3, Cnep1r1, Psmd12, Hnrnpa0, Hadhb, H2-T11-ps, Gm19579, Emilin2, Atp5f1c, Ccz1, Slc25a3, Hacd2, Ctsg, Ear12, Tnrc6a, Creg1,
Mtpn, Pttg1, LOC100504949, Tab2, Plp2, Ppid, Zfp217, Dynlt3, Hmga2, Sarnp, Zfp367, C1qbp, Gng5, Tkt, Ube2e1, Ube2a, Smc4, Adam10, Dennd11, Serpinb1a, Tmed5, Tpm4, Atp1b3, Rab9, 2310007O11Rik,
Ifi205, Atp6ap2, Pdia3, Actr3, Emc2, Alas1, Srsf3, Chchd4, Selenop, Pcbp1, Ccng1, Atp5f1b, Naa50, Aifm1, BC005537, Fubp3, Hoxa9, Mob4, Mgst2, SIGLEC5, Mpo, Tmx4, Myb, Rheb, Dipk1a,
Lonrf1, Gyg1, App, P4hb, Sfr1, Serpine2, Rps6ka3, Ccne2, Mapre2, Ddx3x, Mcpt8, Twf1, Pgrmc1, Tmx1, Itgav, Ifi211, GM20253, Hexb, Mpeg1, Rab5a, Eif3g, Lrwd1, Ran, Vbp1, Grn,
Arhgdib, Cd47, Hnrnpr, Hnrnpa2b1, Spcs3, Bmp2k, Paip1, Khdrbs1, Pcnp, Mrpl39, Adgrg3, Fkbp1a, Slc39a1, Itm2b, Prom1, Rpl15, Sec23a, Pygl, Fcgr2b, Kat2b, Cfl2, Dstn, Pim1, Mex3c, Uqcrc2,
Idh1, Psmc2, Ddx3y, Trap1, Rbm7, Eif3j1, Aldh9a1, Actg1, Rab14, Capza1, B4galt6, H2-Q7, Atp6v0c, Ctnnb1, Taf9-ps, Gmnn, Gm13430, Fndc3a, Atp5f1a, Gbp3, Evi5, Lgals1, Sar1b, Mylip, Ctsc,
Sephs2, Sdcbp, Ap3s1, Capza2, Cdt1, Sh3bgrl, Actb, Igf2bp3, Adam9, Fndc3b, Gbp7, Cyba, Dpysl2, Cbfb, Hsp90aa1, Ifi202b, Hsp90b1, Anxa1, Ncf1, Atp8b4, Hsd11b1, Agps, D17H6S56E-5, Fh1, Cnn2,
Tmem176b, Cyfip1, Sell, Hp, Nptn, Cct3, Mcm4, Srgn, Magt1, Sec24a, Lyz2, Gm2710, Casp8ap2, Lta4h, Gxylt1, Hnrnpk, Milr1, Asah1, Retreg1, Sgms2, Lpgat1, Rbms1, Gda, Eif4g2, Stt3a,
Snx5, Hnrnpll, Pbk, Gfi1, Cdc50a, 1200015M12Rik, Nab1, Uba2, Gm7334, Lgals3, Ifitm1

Down-regulated or lower (239):
Gtf2a2 Sec61b Rps23 Ndufb5 Rpl18 Plac8 Cox7a2 Eif3f Eif4a2 LOC100503055 Tceal9 F13a1 H2ac23 Snrpg Rpl34 Snord47 Rps27l 1110038B12Rik Snapc1 Bccip Rgs10 Eif5a Ndufb10 Rpl35 Rpl14-ps1
Akr1b1 Eif1b Atp5mc3 Rpl37a Rpl10a Rps15a Ctbp1 Rps27rt Rfc5 BC035044 Gng10 Rps2 Rpl36al Rpl36a Rpl23 Xlr4c Bloc1s2 Hmgn1 Nme2 Mapkapk3 Vcp Rpl13 Snrpd2 Npm1 Romo1 Rpl35a
2410006H16Rik Nnt Ncf4 Ivns1abp Slirp Abracl Rps7 Gm5805 Tomm5 Rpsa Clk1 Ms4a3 Dmac1 Pfdn6 Mki67 Arid1b LOC100045848 Hsp90ab1 Xist Gas5 Snhg8 Ms4a6c Hspa8 Srrm2 Hnrnpa1
Dpy30 Rps26 Ndufc1 Srsf5 Nop10 Gm16374 Cd52 Rpl13a Psma7 Rpl4 Rplp0 S100a9 Rpl23a Rps29 Rps27a Gmfg Rps15 Ndufb11 Saraf Rps19 Hspa1b Rpl7 Cnih1 Hint1 Tfdp1
Rpl3 Chil3 LOC100048552 Gm10709 Phf5a Rpl14 H1f2 Slfnlnc Bud31 Dusp1 Rpl8 Ptma Gm10268 Erdr1x Gm8225 Rps5 Rack1 Gm12508 Fbl Poglut2 Rpl22 Rpl22l1 Nhp2 Cox7a2l Rps28
Rwdd4a Rps3a1 Ugdh Rpl27a Pebp1 Atp5mf Sf3b6 Eef1b2 Rgs2 Rplp1 Rps17 Cox4i1 H2ax Tfpi Srp9 Gm9790 4930519L02Rik Rpl28 Rpl19 Rplp2 Fcer1a Pnp2 Rps21 Rps14 Ngp
Lamtor5 Rps24 Snrpe Jund Lsm5 Mtmr9 Dusp6 Gm6788 Rps20 Tomm6 Rpl36 Gm12191 Cks2 Selenoh Cks1b Emg1 GM3601 LOC100044627 Oxct1 Rpl12 Pomp Birc5 Snhg6 Ndufa2 Bag1
Eif1 Bex6 Gm5643 Gm3579 Zfp36l2 Naca Rpl17-ps9 Ctss Sec61g Ssr3 LOC630855 H2bc13 Eif2s3x Ndufb3 Rps18-ps6 Snhg1 Cops9 Rpl27 Smim14 Polr1d Sem1 Ahcy Slpi Ccnl1 Syce2
Tbca Nap1l1 Malat1 Rpl31-ps12 Rpl7a Rpl21 Egr1 Nkg7 Dnajc9 Ghitm Ifi209 Rpl38 Jun Snrnp40 Rpl41 Rpl11 Rbm3 Ptp4a2 Rpl37rt Tmem14c Rps10 Fos Psenen Ppp1ca Naa38
Rpl26 Dcaf13 Cxcr4 Park7 Fau Nudcd2 Crip1 Pisd-ps1 Nap1l4 Gm10269 Rps16-ps2 BC094435 Gtf3a
